Set: CPC006 SNGM 6H-cot-10b-44.4
Species: Homo sapiens
Database: Enrichr library LINCS L1000 Chem Pert
Set type: genes differentially expressed after treatment with a drug or compound
Resource: https://clue.io/

Up-regulated or higher (73):
- ABAT (4-aminobutyrate aminotransferase)
- AK2 (adenylate kinase 2)
- AMDHD2 (amidohydrolase domain containing 2)
- APEH (acylaminoacyl-peptide hydrolase)
- APOA1 (apolipoprotein A1)
- APOBEC3A (apolipoprotein B mRNA editing enzyme catalytic subunit 3A)
- APOBEC3B (apolipoprotein B mRNA editing enzyme catalytic subunit 3B)
- AQP1 (aquaporin 1 (Colton blood group))
- ARHGAP33 (Rho GTPase activating protein 33)
- ATP2B1 (ATPase plasma membrane Ca2+ transporting 1)
- ATP2C1 (ATPase secretory pathway Ca2+ transporting 1)
- ATXN10 (ataxin 10)
- C11orf71 (chromosome 11 open reading frame 71)
- CARMIL1 (capping protein regulator and myosin 1 linker 1)
- CASP1 (caspase 1)
- CCDC59 (coiled-coil domain containing 59)
- CCND2 (cyclin D2)
- CCND3 (cyclin D3)
- CLDN7 (claudin 7)
- CMAS (cytidine monophosphate N-acetylneuraminic acid synthetase)
- CSNK1A1 (casein kinase 1 alpha 1)
- CYP1A2 (cytochrome P450 family 1 subfamily A member 2)
- CYP2E1 (cytochrome P450 family 2 subfamily E member 1)
- DDX31 (DEAD-box helicase 31)
- DERA (deoxyribose-phosphate aldolase)
- DNAI2 (dynein axonemal intermediate chain 2)
- DNMT1 (DNA methyltransferase 1)
- EHD2 (EH domain containing 2)
- EMC7 (ER membrane protein complex subunit 7)
- FAIM (Fas apoptotic inhibitory molecule)
- FZD3 (frizzled class receptor 3)
- GPR107 (G protein-coupled receptor 107)
- HACL2 (2-hydroxyacyl-CoA lyase 2)
- HAVCR1 (hepatitis A virus cellular receptor 1)
- HDC (histidine decarboxylase)
- HEMK1 (HemK methyltransferase 1, mitochondrial release factors N(5)-glutamine)
- HMGA2 (high mobility group AT-hook 2)
- HNF4G (hepatocyte nuclear factor 4 gamma)
- HSPG2 (heparan sulfate proteoglycan 2)
- HUNK (hormonally up-regulated Neu-associated kinase)
- IDUA (alpha-L-iduronidase)
- KLK13 (kallikrein related peptidase 13)
- L1CAM (L1 cell adhesion molecule)
- LAMB4 (laminin subunit beta 4)
- LAP3 (leucine aminopeptidase 3)
- LSM14A (LSM14A mRNA processing body assembly factor)
- MEAK7 (MTOR associated protein MEAK7)
- MMP1 (matrix metallopeptidase 1)
- MPP3 (MAGUK p55 scaffold protein 3)
- NPM1 (nucleophosmin 1)
- NR0B2 (nuclear receptor subfamily 0 group B member 2)
- NR3C1 (nuclear receptor subfamily 3 group C member 1)
- NR4A2 (nuclear receptor subfamily 4 group A member 2)
- NUP88 (nucleoporin 88)
- PDE4A (phosphodiesterase 4A)
- PDE4DIP (phosphodiesterase 4D interacting protein)
- PHC1 (polyhomeotic homolog 1)
- PHKB (phosphorylase kinase regulatory subunit beta)
- PLEKHS1 (pleckstrin homology domain containing S1)
- PSIP1 (PC4 and SRSF1 interacting protein 1)
- PSMB5 (proteasome 20S subunit beta 5)
- PTMA (prothymosin alpha)
- PTPN6 (protein tyrosine phosphatase non-receptor type 6)
- RAB11B (RAB11B, member RAS oncogene family)
- SLC26A1 (solute carrier family 26 member 1)
- STK38 (serine/threonine kinase 38)
- SYTL2 (synaptotagmin like 2)
- TAF4 (TATA-box binding protein associated factor 4)
- TBC1D1 (TBC1 domain family member 1)
- TCF12 (transcription factor 12)
- TCP10L3 (t-complex 10 like 3 (pseudogene))
- TMT1A (thiol methyltransferase 1A)
- UBE2C (ubiquitin conjugating enzyme E2 C)

Down-regulated or lower (111):
- APOOL (apolipoprotein O like)
- SLC37A4 (solute carrier family 37 member 4)
- PTK2B (protein tyrosine kinase 2 beta)
- COG2 (component of oligomeric golgi complex 2)
- GNG11 (G protein subunit gamma 11)
- FBXW4P1 (F-box and WD repeat domain containing 4 pseudogene 1)
- ZNHIT2 (zinc finger HIT-type containing 2)
- DAXX (death domain associated protein)
- CD84 (CD84 molecule)
- CRB1 (crumbs cell polarity complex component 1)
- ZNF821 (zinc finger protein 821)
- ADAR (adenosine deaminase RNA specific)
- CLOCK (clock circadian regulator)
- EPHB1 (EPH receptor B1)
- FAM50A (family with sequence similarity 50 member A)
- ESRRA (estrogen related receptor alpha)
- TP53BP1 (tumor protein p53 binding protein 1)
- TMEM230 (transmembrane protein 230)
- IL6ST (interleukin 6 cytokine family signal transducer)
- B4GALT3 (beta-1,4-galactosyltransferase 3)
- DLGAP1 (DLG associated protein 1)
- ZNF862 (zinc finger protein 862)
- APOL3 (apolipoprotein L3)
- CCZ1 (CCZ1 vacuolar protein trafficking and biogenesis associated)
- CCND1 (cyclin D1)
- PSMB10 (proteasome 20S subunit beta 10)
- HLA-DMA (major histocompatibility complex, class II, DM alpha)
- EML3 (EMAP like 3)
- ADGRB3 (adhesion G protein-coupled receptor B3)
- MBOAT7 (membrane bound acylglycerophosphatidylinositol O-acyltransferase MBOAT7)
- STK10 (serine/threonine kinase 10)
- EGFR (epidermal growth factor receptor)
- EIF2B3 (eukaryotic translation initiation factor 2B subunit gamma)
- IQGAP1 (IQ motif containing GTPase activating protein 1)
- SPAG7 (sperm associated antigen 7)
- COL5A1 (collagen type V alpha 1 chain)
- ATP6V0A2 (ATPase H+ transporting V0 subunit a2)
- ZNF787 (zinc finger protein 787)
- ZNHIT3 (zinc finger HIT-type containing 3)
- COL8A1 (collagen type VIII alpha 1 chain)
- FANCI (FA complementation group I)
- ELK1 (ETS transcription factor ELK1)
- HDAC6 (histone deacetylase 6)
- CORO2B (coronin 2B)
- CALM3 (calmodulin 3)
- SNX13 (sorting nexin 13)
- IKBKE (inhibitor of nuclear factor kappa B kinase subunit epsilon)
- ZNF79 (zinc finger protein 79)
- FAM184A (family with sequence similarity 184 member A)
- PMAIP1 (phorbol-12-myristate-13-acetate-induced protein 1)
- DDR2 (discoidin domain receptor tyrosine kinase 2)
- FGFR1 (fibroblast growth factor receptor 1)
- DCK (deoxycytidine kinase)
- IER3 (immediate early response 3)
- CLASP2 (cytoplasmic linker associated protein 2)
- ELP4 (elongator acetyltransferase complex subunit 4)
- ARL3 (ARF like GTPase 3)
- PAIP1 (poly(A) binding protein interacting protein 1)
- C5 (complement C5)
- CLN3 (CLN3 lysosomal/endosomal transmembrane protein, battenin)
- ARL2BP (ARF like GTPase 2 binding protein)
- SPP1 (secreted phosphoprotein 1)
- GZMB (granzyme B)
- ZNHIT6 (zinc finger HIT-type containing 6)
- COIL (coilin)
- CHKA (choline kinase alpha)
- CACNB1 (calcium voltage-gated channel auxiliary subunit beta 1)
- EPHX2 (epoxide hydrolase 2)
- ARHGAP25 (Rho GTPase activating protein 25)
- HFE (homeostatic iron regulator)
- RECK (reversion inducing cysteine rich protein with kazal motifs)
- COMT (catechol-O-methyltransferase)
- ADCY2 (adenylate cyclase 2)
- C14orf93 (chromosome 14 open reading frame 93)
- FRS2 (fibroblast growth factor receptor substrate 2)
- ERN1 (endoplasmic reticulum to nucleus signaling 1)
- STAT5B (signal transducer and activator of transcription 5B)
- BABAM2 (BRISC and BRCA1 A complex member 2)
- COASY (Coenzyme A synthase)
- APOL5 (apolipoprotein L5)
- ATP6V1D (ATPase H+ transporting V1 subunit D)
- CD8B (CD8 subunit beta)
- AKT3 (AKT serine/threonine kinase 3)
- ZNF783 (zinc finger protein 783)
- CD58 (CD58 molecule)
- APIP (APAF1 interacting protein)
- CAST (calpastatin)
- OTUB1 (OTU deubiquitinase, ubiquitin aldehyde binding 1)
- DHRS2 (dehydrogenase/reductase 2)
- SUGCT (succinyl-CoA:glutarate-CoA transferase)
- ANPEP (alanyl aminopeptidase, membrane)
- CDC14B (cell division cycle 14B)
- ADM (adrenomedullin)
- KDSR (3-ketodihydrosphingosine reductase)
- AOAH (acyloxyacyl hydrolase)
- CA5BP1 (carbonic anhydrase 5B pseudogene 1)
- ADAM23 (ADAM metallopeptidase domain 23)
- LINC01565 (long independently transcribed non-coding RNA 1565)
- PPIG (peptidylprolyl isomerase G)
- CCL18 (C-C motif chemokine ligand 18)
- CSGALNACT2 (chondroitin sulfate N-acetylgalactosaminyltransferase 2)
- KIFBP (kinesin family binding protein)
- ACTB (actin beta)
- ABHD2 (abhydrolase domain containing 2, acylglycerol lipase)
- DCPS (decapping enzyme, scavenger)
- UBE3B (ubiquitin protein ligase E3B)
- ST6GAL1 (ST6 beta-galactoside alpha-2,6-sialyltransferase 1)
- CA4 (carbonic anhydrase 4)
- CD55 (CD55 molecule (Cromer blood group))
- RUVBL1 (RuvB like AAA ATPase 1)
- STX4 (syntaxin 4)
